Gene set: GSE218580_1_v_5_fentanyl_mouse
Species: Mus musculus (genes given as human orthologs)
Database: Harmonizome dataset RummaGEO Drug Perturbation Signatures
Description: control vp biol rep ventral pallidum sex male bulk rpl22ha aav rg cre ribotag mouse line vs ventral tegmental area projecting vp biol rep pallidum sex male vta proj rpl22ha aav rg cre ribotag mouse line (RummaGEO, )
Study: GSE218580
Link: https://rummageo.com/term-search?q=GSE218580
Set type: drug perturbation
Association: gene-drug perturbation associations by differential expression of gene following drug perturbation
Measurement: gene expression by RNA-seq

Increased expression (1449):
AARS2 AARSD1 ABCC5 ABCF3 ABHD8 ABLIM2 ABTB1 ACOT8 ACTA1 ACTL6B ACTN1 ACTN2 ACTR10 ACTR1B ACTR6 ACVR1B ACVR2A ACY1 ADAM11 ADAM23 ADAMTS5 ADAP1 ADCK1 ADCK2 ADGRB3
ADGRL1 ADGRL2 ADGRL3 ADISSP ADSS2 AFF3 AGAP3 AHDC1 AHI1 AJAP1 AJM1 AK5 AK6 AKAP1 AKAP5 AKAP6 ALCAM ALDH1B1 ALDOA ALG1 AMBRA1 AMER3 AMZ2 ANGPTL6 ANKMY2
ANKRD13B ANKRD13D ANKRD63 ANKS1B ANO2 ANO3 ANO8 ANP32A ANXA6 AP1AR AP1S1 AP1S2 AP2A1 AP2B1 AP2M1 AP3B2 AP3M2 APBB3 APPL1 ARAF ARF1 ARF3 ARFGAP1 ARFGEF3 ARFIP2
ARHGAP26 ARHGAP32 ARHGAP33 ARHGAP36 ARHGAP6 ARHGDIG ARHGEF15 ARHGEF17 ARHGEF9 ARK2C ARL15 ARL3 ARL4A ARL6 ARMC8 ARMC9 ARMCX2 ARMCX3 ARPC1A ARPC2 ARPP19 ARPP21 ASB11 ASIC1 ASNS
ASPHD1 ATG9A ATL1 ATP2A2 ATP2B1 ATP5F1A ATP6AP2 ATP6V0A1 ATP6V0C ATP6V1C1 ATP6V1D ATP6V1F ATP6V1G2 ATP6V1H ATP8B2 ATP9A ATP9B ATRX AURKAIP1 B3GALT1 B3GAT1 B4GALNT4 B4GALT2 B4GALT3 B4GAT1
BABAM1 BACC1 BAG4 BAG5 BAIAP2 BAIAP3 BAP1 BASP1 BBS1 BBS2 BBS4 BBS5 BBS7 BBS9 BCKDHB BCL11A BCL11B BCS1L BEGAIN BEX2 BEX3 BEX4 BMERB1 BMP2 BOLA1
BPTF BRD3OS BRK1 BRMS1L BRS3 BRWD1 BSCL2 BTBD10 BTBD17 BTBD2 BTBD8 BTG3 BTRC BUD23 BZW2 C11orf87 C12orf43 C12orf57 C12orf75 C15orf40 C1D C1orf35 C1QTNF12 C1QTNF4 C22orf39
C2CD4C C2CD5 C2orf81 C7orf25 C8orf34 C8orf76 C9orf78 CA11 CACNA1B CACNA1E CACNA2D3 CACNB1 CACNG2 CACNG8 CADM3 CALB1 CALCR CALM1 CALM2 CALM3 CALN1 CALY CAMK4 CAMKK1 CAMKV
CAMSAP1 CAMSAP3 CAP1 CARF CARMIL2 CARTPT CASD1 CBARP CBLN4 CBR1 CBX4 CBX6 CCAR2 CCDC106 CCDC181 CCDC28A CCDC30 CCDC71 CCDC92 CCL27 CCT5 CCT7 CCT8 CD4 CD99L2
CDADC1 CDC123 CDH13 CDH15 CDH6 CDH7 CDH8 CDH9 CDIPT CDK5 CDK5R1 CDK5R2 CDK8 CDKL4 CELF4 CELF5 CELF6 CELSR2 CEP126 CEP135 CEP19 CFAP144 CFAP20 CFAP36 CFAP410
CFTR CHCHD4 CHCHD6 CHD3 CHD8 CHERP CHID1 CHODL CHST1 CHST12 CHSY3 CINP CISD1 CIT CKMT1B CLASP2 CLCN6 CLIP2 CLPTM1L CLVS1 CLVS2 CLXN CMAS CMIP CNIH2
CNIH3 CNKSR2 CNNM1 CNNM4 CNOT7 CNST CNTN3 CNTNAP2 CNTNAP3 CNTNAP5 COBL COCH COG1 COL6A1 COPG1 COPS3 COPS6 COPS7B CORO1A COX4I1 CPNE6 CPSF3 CRABP1 CRCP CRELD1
CRH CRMP1 CRTC1 CRYZL1 CSNK2A2 CSRNP3 CSTF3 CSTPP1 CTNNA2 CTXN1 CTXN2 CUL2 CUL7 CX3CL1 CYB561 CYFIP2 CYP46A1 CYRIB CYSRT1 DACH1 DACT2 DAP3 DAPK1 DBN1 DCAF5
DCAF6 DCC DCTN1 DCTN3 DCTN5 DCTN6 DCUN1D1 DDHD2 DDN DDX42 DDX47 DENND6B DGKB DHODH DHX30 DHX57 DIPK1A DIPK1B DIRAS2 DKC1 DLAT DLD DLEU7 DLG4 DLK1
DLX6 DMAC1 DMAC2 DMTF1 DMTN DMWD DNAAF11 DNAAF8 DNAH1 DNAH14 DNAH6 DNAJB4 DNLZ DNM1L DNTTIP2 DOC2B DOCK10 DOCK4 DOK4 DOK6 DPF1 DPH7 DPM3 DPY30 DRC4
DRG1 DROSHA DSEL DTD1 DTNB DTNBP1 DTWD1 DTX1 DTX3 DUS2 DUSP26 DUSP8 DUT DYM DYNC1LI1 DYNC1LI2 DYNC2H1 DYNLL1 DYNLL2 DZANK1 DZIP3 EBAG9 EBF1 ECSIT EEF1A2
EEF1E1 EEIG2 EFNA3 EFNA5 EHBP1L1 EHMT2 EID1 EIF4A3 EIF4B EIF4E EIF4G1 EIF5B EIPR1 ELAPOR1 ELAVL3 ELFN2 ELK1 ELMO1 ELMOD1 ELOVL4 ELP3 EMC10 EMSY ENDOG ENO2
ENPP5 ENSA ENTPD6 EPHA4 EPHA5 EPHA6 EPHA7 EPHB6 EPOR EPYC ERC2 ERI3 ERICH3 ERLIN1 ESD ETV1 EVL EXOSC7 FAHD1 FAIM2 FAM120B FAM131A FAM168B FAM216A FAM217B
FAM234B FAM241B FAM78A FAM8A1 FAR2 FBLL1 FBLN5 FBXL17 FBXL2 FBXO11 FBXO16 FBXO25 FBXO31 FBXO34 FBXO45 FDFT1 FDPS FGF13 FGF14 FGF3 FGL1 FH FIBIN FKBP4 FKBP8
FMNL1 FNBP1L FNDC9 FOXG1 FOXK2 FOXP2 FRAT1 FRMPD4 FRRS1L FRY FSD1 FST FUBP1 FUS FXR2 G3BP2 GAA GABARAPL1 GABBR1 GABRA2 GABRA4 GABRA5 GABRB1 GABRB3 GABRQ
GAD2 GAL3ST3 GALNT13 GALNT14 GAP43 GARNL3 GARS1 GBA2 GBF1 GCLC GCNT2 GDA GDAP1 GDI1 GEMIN2 GFRA4 GGA3 GGCX GLCE GLG1 GLRA2 GLRA3 GLRB GLRX2 GMPPA
GNAI1 GNAZ GNB2 GNB4 GNB5 GNL3L GOT2 GPATCH11 GPHN GPM6A GPR101 GPR12 GPR139 GPR176 GPR27 GPR52 GPR6 GPR85 GPRASP1 GPRASP3 GPS1 GPSM1 GRAMD1A GRB10 GREM1
GREM2 GRHL3 GRIA1 GRIA2 GRIA3 GRIA4 GRID1 GRID2 GRIK2 GRIK5 GRIN1 GRIN2B GRIP1 GRIPAP1 GRK6 GRM5 GRWD1 GSK3A GSKIP GUCY1B1 H1-10 H2AC25 H2AX H2AZ1 HACE1
HAGHL HAL HCFC1 HDAC11 HDAC2 HDGFL2 HECTD4 HEMK2 HERC3 HERPUD1 HIRIP3 HNMT HNRNPH1 HNRNPH3 HNRNPL HNRNPR HNRNPUL2 HPCA HPCAL4 HPRT1 HRAS HRH3 HRK HS3ST2 HS3ST4
HS3ST5 HS6ST2 HSF1 HSP90AA1 HSP90AB1 HSPA4 HSPA4L HSPH1 HTATSF1 HTR1B HYOU1 ICA1 ICA1L ICAM5 ID4 IDS IFFO1 IFT20 IFT38 IFT57 IGFBP4 IGSF8 IL1RAPL2 IL34 IMMT
IMPDH1 INAFM1 ING5 INHA INPP4A INPP5F INPP5J INSYN1 IP6K1 IP6K2 IPO4 IQCB1 IQCC IQGAP2 IRAK1BP1 IRF2BP1 ISCA1 ISYNA1 ITFG1 ITPA IZUMO4 JPH1 JPH4 KBTBD7 KCNA4
KCNAB2 KCND2 KCNIP2 KCNJ12 KCNJ2 KCNJ5 KCNJ9 KCNK2 KCNMB4 KCNQ2 KCNQ5 KCNT1 KCTD13 KCTD4 KCTD8 KDM4B KHDRBS2 KIAA1549L KIDINS220 KIF21A KIF26B KIF3A KIF5C KIFAP3 KIRREL3
KLC1 KLF16 KLF5 KLHDC3 KLHL13 KLHL2 KLHL22 KLHL27 KLHL29 KLHL3 KLHL9 KMT2D KPTN L1CAM LAMB1 LAMP5 LAMTOR2 LAMTOR5 LANCL1 LARGE1 LCMT1 LDB1 LDB2 LDHA LECT2
LEMD3 LGALS12 LHFPL4 LIMCH1 LIN7A LIN7B LINGO2 LMO3 LMO7 LMTK2 LMTK3 LOC728392 LORICRIN LPCAT4 LPL LRATD1 LRP11 LRPPRC LRRC24 LRRC4 LRRC40 LRRC4C LRRC73 LRRN2 LRRN3
LRRTM1 LRRTM3 LRRTM4 LSAMP LSM14B LY6H LYPD1 LYRM2 LZTR1 LZTS3 MACC1 MACROD2 MADD MAGED1 MAGEE1 MAGEE2 MAGEH1 MAGEL2 MAGOHB MAL2 MAN1A1 MAP3K12 MAP6 MAP9 MAPK8IP1
MAPK8IP2 MAPRE2 MAPRE3 MARCHF4 MARF1 MARK1 MARK2 MAST3 MAT2B MATK MATR3 MBD5 MBOAT7 MC1R MCHR1 MCTS2 MDH1 MED12L MED6 MEF2A MEF2D MEGF8 MEI4 MEIS1 MEIS2
METTL4 MFGE8 MFN2 MGAT4C MIB2 MICAL3 MICU3 MIEN1 MIMS2 MLF2 MLH3 MLLT11 MMAB MMD MMP17 MOK MORF4L2 MORN4 MOXD1 MPHOSPH8 MPP2 MPPED1 MPPED2 MRPL37 MRPL57
MRPS14 MRPS34 MSANTD1 MSL1 MTCH1 MTERF2 MTERF4 MTIF2 MTMR7 MTREX MTRF1L MTX2 MUSK MYCBP2 MYH10 MYO5A MYPOP MYT1L MZT1 N4BP2L1 NALCN NANOS1 NAP1L2 NARF NAT14
NBEA NCBP2 NCDN NCKIPSD NCS1 NDRG4 NDUFA10 NDUFA8 NDUFAB1 NDUFAF3 NDUFB10 NDUFS7 NECAB2 NECAP1 NEDD4L NEGR1 NEK10 NELL2 NETO1 NETO2 NEURL1 NEURL4 NEXMIF NEXN NFS1
NFX1 NHLRC1 NHP2 NHS NHSL2 NICN1 NIPSNAP1 NKAIN2 NKIRAS1 NKX2-1 NNAT NOA1 NOC2L NOL4 NOL6 NOP16 NOP58 NOS1AP NOVA2 NPEPPS NPRL2 NPTN NPY NREP NRGN
NRSN1 NRSN2 NRXN3 NSFL1C NSG1 NSG2 NSUN5 NTS NUCB2 NUP85 NYAP1 NYAP2 OAZ2 OCIAD2 OGT OLA1 OPA1 OPRK1 OSCP1 OTUB1 OTUD5 P2RY1 P4HTM PABPN1 PACS1
PAK3 PANX1 PAPSS2 PARD6A PARG PARP6 PBRM1 PBX2 PBX3 PCDH10 PCDH17 PCDH19 PCDH7 PCGF2 PCLO PCMT1 PCP4 PCSK1N PCYT2 PDE1A PDE1B PDE1C PDE9A PDHB PDHX
PDS5B PDXK PDXP PDYN PDZD4 PEG10 PELP1 PENK PEX26 PEX6 PFDN6 PFKL PGRMC1 PGRMC2 PHACTR1 PHAF1 PHF24 PHYHIP PI4KA PIANP PICK1 PIGK PIK3C3 PIN1 PIP5K1A
PITHD1 PITPNM3 PJA1 PJA2 PKIA PKIG PKM PLAAT1 PLD3 PLEKHA5 PLEKHG5 PLK2 PLPP5 PLPP6 PLPPR2 PLPPR4 PMEPA1 PNCK PNMA1 PNMA2 PNMA8A PNMA8C POGZ POMGNT2 POU3F4
POU6F1 PPFIA2 PPFIA3 PPIG PPIP5K1 PPP1R11 PPP1R1A PPP1R37 PPP1R7 PPP1R9A PPP2R2A PPP2R2B PPP2R5B PPP3CA PPP3CB PPP3R1 PPP4R4 PQBP1 PRAF2 PRDM10 PRDM16 PREB PRELID1 PRKAB2 PRKACA
PRKACB PRKAR1A PRKAR1B PRKCB PRKCE PRKCG PRKCH PRKCSH PRKG1 PRMT1 PRMT5 PRMT7 PRMT8 PROZ PRPS1 PRR12 PRRT1 PRSS56 PRXL2B PSD PSIP1 PSMA1 PSMC2 PSMD12 PSMD14
PSMD5 PSPC1 PTEN PTMS PTPA PTPN5 PTPRN PTRH2 PUF60 PWWP2B PWWP3A PXDN R3HDM4 RAB11B RAB24 RAB26 RAB27B RAB2A RAB3A RAB3C RAB3GAP1 RAB40B RAB6B RAB9B RABL6
RAMAC RANBP6 RANGAP1 RAP1GAP RAPGEF2 RAPGEF6 RASGEF1A RASGRF1 RBFOX2 RBFOX3 RBM10 RBM24 RBM28 RBM6 RBMS3 RBP4 REEP2 RELN REPS2 REXO4 RFX1 RGS10 RGS14 RGS2 RGS7
RGS7BP RGS8 RHBDD2 RIMS4 RIN1 RIPOR2 RIT2 RMND1 RMND5A RMND5B RNF103 RNF112 RNF126 RNF187 RNF208 RNF32 RNF44 RNFT2 ROBO2 ROGDI RPL29 RPN1 RPRD1A RPRD2 RPS27A
RPS6KA6 RPS6KC1 RPS6KL1 RPUSD1 RRAGA RRP1 RRP7A RSPH9 RTL1 RTL5 RTN1 RTN4 RUNDC3A RUNDC3B RUNX1T1 RUSC1 RUSC2 RUVBL1 RWDD2A RXRG SACS SAE1 SAMD12 SAMM50 SANBR
SCG2 SCG5 SCMH1 SCN2A SCN2B SCN3A SCN3B SCN8A SCUBE3 SDR39U1 SEC14L3 SEC22C SEC23A SELENOM SEMA3E SEMA3F SEMA4F SEMA6B SENP2 SENP7 SEPTIN5 SERP2 SERPINA9 SF3B5 SFXN3
SFXN4 SGSM1 SH2B1 SH2D5 SH3BGRL3 SH3GL2 SH3GLB2 SHB SHC2 SHF SHISA2 SHISA9 SIPA1L3 SIX3 SKIL SLC12A5 SLC18A3 SLC22A17 SLC25A11 SLC25A14 SLC25A25 SLC25A29 SLC25A3 SLC25A31 SLC25A42
SLC27A2 SLC2A13 SLC2A3 SLC30A10 SLC32A1 SLC35B3 SLC35D3 SLC35F3 SLC35F4 SLC4A10 SLC4A1AP SLC4A3 SLC66A2 SLC6A15 SLC7A4 SLC8A2 SLC9A6 SLITRK4 SLITRK5 SLITRK6 SLMAP SMAP2 SMARCA1 SMARCA2 SMIM10L2A
SMIM18 SMS SNAI3 SNCA SNCAIP SND1 SNRPA SNRPF SNRPN SNX25 SOCS5 SORCS1 SORCS3 SPATS2L SPIRE2 SPNS1 SPOCK2 SPOCK3 SPRED2 SPRYD3 SPTBN1 SPTBN4 SRM SRRM1 SRSF4
SSBP2 ST3GAL5 ST6GALNAC5 ST8SIA2 ST8SIA3 ST8SIA4 STIM1 STK25 STK26 STRIP2 STUB1 STX16 STXBP5 SUB1 SUCLA2 SUGT1 SUMO3 SVOP SYBU SYN2 SYNGAP1 SYNGR3 SYNPR SYT16 SYT4
SYT5 SYVN1 TACR1 TAF11 TAF3 TAFAZZIN TAMALIN TANC2 TANGO2 TASP1 TBC1D4 TBC1D8 TBCC TBPL1 TCAF1 TCEAL3 TCEAL5 TCF20 TCP1 TDRP TECR TENM1 TENM3 TERF2IP TESC
TH THAP4 THNSL1 THRA THRB THSD7A TIAM2 TIMCC TIMM17A TIMM44 TIMM8B TLE4 TLE5 TLNRD1 TMEM121B TMEM130 TMEM132A TMEM158 TMEM164 TMEM179 TMEM191C TMEM240 TMEM263 TMEM271 TMEM59L
TMEM74 TMEM87B TMEM8B TMEM91 TMTC1 TMTC4 TMX4 TNPO2 TOGARAM1 TOMM20 TOMM40 TOMM40L TOMM70 TPBG TPD52L1 TPI1 TPM1 TRAIP TRAK2 TRAM1L1 TRANK1 TRAPPC14 TRAPPC5 TRAPPC6B TRHDE
TRIM2 TRIM23 TRIM32 TRIQK TRMT1L TRO TRPC1 TRPC3 TRPC6 TRPC7 TSC22D1 TSLIG3C TSPAN13 TSPAN7 TSPYL1 TSPYL2 TSPYL5 TSR2 TTC19 TTC39C TTC7B TTC9 TTLL7 TUBB TUFM
TUSC3 TUT1 U2AF1L4 U2AF2 UBA2 UBE2B UBE2G2 UBE2K UBE2M UBE2O UBE3A UBL4A UBQLN2 UBQLN4 UBR4 UBTD2 UBXN6 UCHL1 UCHL3 UNC13A UNC13C UNC80 UPF3B USP11 USP14
USP15 USP27X USP29 USP33 USP37 USP45 USP5 VAT1L VEGFA VEZT VGF VMA12 VOPP1 VPS26B VPS45 VPS51 VSTM2B VSTM2L VTI1B WASF1 WBP2 WDR12 WDR13 WDR17 WDR18
WDR31 WDR54 WDR7 WIPF2 WRNIP1 WTAP XK XPO7 XXYLT1 YDJC YLPM1 YPEL3 YRDC YWHAB YWHAG YWHAH YWHAZ ZBTB11 ZBTB7A ZC2HC1A ZC3H13 ZC3H6 ZC3HC1 ZCCHC12 ZCCHC18
ZDBF2 ZDHHC14 ZER1 ZFHX2 ZFHX3 ZFPL1 ZFR2 ZMAT1 ZMYM3 ZMYND10 ZMYND19 ZNF280C ZNF318 ZNF445 ZNF521 ZNF524 ZNF575 ZNF653 ZNF770 ZNF771 ZNHIT2 ZSCAN18 ZSWIM5 ZWINT

Decreased expression (1394):
TMF1, SS18, KAT2B, XYLT1, TMEM63A, ACOX2, RHBDD1, GMIP, ITGAM, CKAP2, MAN2B1, NOTCH3, SLC9D1, FRMD4A, AFF1, NID2, OTOP2, PTP4A1, ID1, COL11A1, ABCA1, SCARB2, TMEM252, TM7SF3, DCAF12,
PLLP, FBXO40, CD101, NFIX, WAS, ADAMTSL4, GBGT1, RCSD1, AIF1L, RRP8, ADGRE5, MXRA7, TRAF6, CDKN2C, ADORA1, FCGRT, IL12RB1, CTSL, TST, INAVA, HECA, MFSD1, RAG2, C10orf90, CNP,
TNFRSF13B, PABIR2, TEAD4, BNIP2, KLHL5, MATN1, IL4R, ENKUR, CTSZ, CASKIN2, RAP1B, MSRB3, RRAS2, PPFIBP1, FUCA1, EPSTI1, PLIN3, SP1, GPR37L1, FGFRL1, EPS8, VSIR, COL12A1, PEDS1, REEP3,
CD109, ITPK1, ICAM1, HFE, SNX33, CCDC190, TTC12, PTTG1IP, TNFRSF10B, CRIP1, VEZF1, TRAM2, OPLAH, GMNN, ESYT1, FAM110D, PODXL, AHNAK, BZW1, PTAFR, PHACTR4, BGN, EVC2, SLC37A2, KCNE2,
NCKAP1, VAMP3, PLEKHF1, RNF13, ADAM17, SLCO2B1, GPLD1, SHC4, RAB19, IGFBP2, SELPLG, EVI2A, MYO6, CD81, AEBP1, TMEM119, TWF1, SGPL1, CTDSP1, CAPNS1, HAAO, ZNF35, CD53, AOPEP, CAVIN2,
RASA3, ITGAX, PLEKHO2, KIF13B, CRYAB, ARFIP1, EFCAB14, EXOC3L4, RETREG3, SSR1, RNASET2, CTSA, CYP20A1, UNC5B, CASTOR1, LAMC1, EXOC4, GPNMB, CMTM3, LAG3, MOBP, RBP1, LGMN, SEC63, TIMP3,
SLC6A9, GNG11, LDLRAD3, LCAT, CD9, SLC7A2, KIAA2012, NPC1, USF3, FZD10, P3H2, COL5A3, SLC12A9, SUSD6, PXN, ADAMTS4, C1orf115, TBXAS1, TOM1L2, ARHGEF40, CREG1, MINDY1, DESI1, C1QC, ATP11A,
ATG7, ANTXR1, ABCC3, WNT7B, SZRD1, ABCC9, HMGCL, IL12A, C6orf141, LITAF, NKX3-1, CPZ, ARPC1B, PDLIM2, LY86, RHPN2, HSD17B12, TRIML1, ITGB5, CPQ, FOXD1, HEXB, ATP1B2, WSCD1, CMTM6,
TCF3, RPS6KA1, PSTPIP1, ANKFY1, TMEM123, PLCG2, TNFRSF19, SDSL, STX7, EDEM1, ARL5A, SPRY4, ERBIN, CALU, KANK1, HRC, PPP1R18, ZFP36, STMP1, LMAN2, AGTRAP, IRX5, FTH1, KANK2, LRRC75A,
ATP6V0A2, JAM2, MCAM, NRP2, ARHGAP29, CSPG4, TUT7, REST, MAFB, BTG2, NOS2, CRYBB1, SLC31A1, TMEM176A, PACSIN3, TCIRG1, P4HA3, ACY3, MIF4GD, GOLM1, TMED5, C5, GAS1, FOXN3, C1orf162,
NEU4, TRIM59, RINL, MYO1C, TRIB1, CDKN1C, CERS2, LFNG, TMEM176B, SEPTIN4, LPAR1, WNT6, PTGER4, TSC22D4, BTBD7, KRT78, LPCAT2, FAM187A, NEK9, GJB5, LIMS1, AIF1, ITGA6, TMPO, PBXIP1,
JCHAIN, TEP1, CLEC5A, MYO9B, P2RY12, TMC6, WASF2, TNFRSF8, SEMA3D, WNT9B, TNFRSF1B, CTNND1, CD37, LAMP1, SLC44A1, CRB2, STAB1, EAF1, ZNF536, MLC1, CD82, NHSL1, BATF, MYH11, RELL1,
CEBPB, GOLGA7, LAMP2, ANO6, TP53INP2, VAV1, SERPINE2, CLIC1, TJP2, C5AR1, STXBP3, PECAM1, FAM234A, NFE2L3, SOX5, PRR5L, DSTN, VIPR2, KIF1C, ST6GAL1, SRI, ACSBG1, MINDY2, ST14, ENTPD5,
ETV4, RASGRP3, BMP7, AK3, PGC, PNRC2, STARD8, DPYD, MITF, DAO, CDH20, ERP27, PIEZO1, MAP4K4, IZUMO1R, IL33, SLC66A3, DDR1, WNK1, C1QTNF5, GPAM, RPRM, DUSP5, SEMA4D, BRIP1,
HAPLN2, BHLHE40, SCIN, GPR15LG, CTSB, ALDH4A1, ADD3, HEY2, ENTPD1, UBE2C, SH3D19, NPEPL1, CTSH, NIBAN1, CD22, HDAC1, GPR17, C1QB, POU2AF1, NOTCH2, CRYZ, SAMD3, WNT5A, MARCO, ZSCAN29,
RNASE4, IL16, JAK3, CLDND1, CD3E, SLC11A1, PHLDB1, POU3F2, HR, SARDH, ASAH1, CD164, DAPK2, PROX1, CREB3L1, ARHGAP31, CHMP1B, PPARD, TNNI1, PELI2, ANGPTL7, ENPP2, PLEKHG3, TNNI3, ARHGEF10,
SYTL2, POFUT3, CPNE3, HCK, CYB5R3, IDH2, ARHGAP45, LTBR, DMPK, ANLN, PLAC8L1, TEX13B, PRKD3, ELK3, PLEKHH1, ELF2, FAM181A, INPP5D, SLC1A3, SH3BP4, COL9A3, RAB31, SLC41A1, GIMAP8, PAK2,
TLR7, SLC4A4, LRP8, MYO1E, PTMA, TMEM51, ITGA9, FA2H, LAPTM4A, FBXO7, GNA15, LRRC58, PLXNB2, C1orf54, ARSB, GGH, C2orf72, TIFAB, ESPN, NATD1, TMEM229A, SUSD3, SNAP23, SHKBP1, BMX,
VAMP8, RAI14, ROPN1, BCAS1, ID2, DNAJB13, TNFAIP6, SLC12A2, ALDH1L1, NFATC3, ZNF496, TMEM125, MYCT1, MSR1, STEAP3, FCER1G, IL1RAP, FMNL3, LCP1, CTBP2, FHOD1, IL17RA, NET1, LATS2, SLC46A3,
POU2F2, FXYD1, RHOG, PARVB, HPGD, PACS2, ANXA4, GNA12, SLC35A3, EPX, SLC34A2, SLC5A3, NECAP2, PLSCR2, ANXA3, LPXN, TNS3, FGFR2, MYLIP, NPL, ERMN, FLNB, ARSG, EEA1, REPIN1,
BCL10, SLC39A4, DDX21, MGP, MOB1B, MTBP, TMC7, TNPO1, GPR137B, SERP1, RTKN2, GJB1, CD34, MBOAT2, RPL7, MTMR10, VWA1, TMEM43, INHBB, SLC44A2, TTYH2, GSN, EMID1, GLTP, EIF4G2,
KLF6, PREX1, CD48, CTSO, FRMPD1, GJC3, IL10RA, GSX1, SSPN, EI24, GALNT1, S1PR5, TWSG1, SLC35F5, TEC, PGAP6, CTSD, MAG, SKAP2, PKP3, FADS2, STARD13, LDLRAP1, SALL3, GOLIM4,
ACCS, CDK1, CX3CR1, CCL1, PPIB, EFEMP2, SMOC1, CA2, THEM5, GOLPH3, KIF18B, KCTD11, SNX5, PIDD1, INSC, OLIG2, DDR2, ABHD4, PTGDS, HMGB2, GUCY2F, COL16A1, ATP7B, KRCC1, KLRK1,
SCG3, AMOTL2, ABI3, EVI2B, FES, ALOX5AP, RASSF2, KLK8, ACSBG2, GDF15, SHC1, MYRF, KIF13A, CEP192, TSPAN4, CCDC141, ADAP2, ITPRIPL2, NEK7, DCXR, UNC93B1, RGS5, TLCD1, ARHGAP25, PIK3AP1,
HEG1, NFASC, IL10RB, MAP3K20, PTGES, BIK, CYBA, CCNG1, FRMD8, RRBP1, FCHO2, CAV1, PYROXD2, GALNT10, NINJ2, PDGFA, GRAMD2B, MAN2B2, ESAM, SLC26A1, EYA4, CHST3, CSF1, FGD3, DAZAP2,
PTP4A2, AUNIP, BCL2L11, SLC9A9, PLAGL1, P2RX7, POMT2, LRRN1, ITGA1, GBA1, SIPA1, SERINC5, BKGD, LAMA4, HADHA, FBXO8, DPP4, PAMR1, TRIL, BTK, OTUD7B, NXF3, RFLNA, OLFML1, TJP1,
AXL, ANKRD28, CILK1, SLAIN1, SH3BP2, DNAH3, IFI30, ANO10, SAMD4B, MPZL1, ZFYVE21, EEF2K, PLCD4, SERINC3, P4HB, TLE3, TGFB2, FEZ2, CBFB, NKX6-2, PMAIP1, APOE, EFEMP1, ELOVL7, PIM3,
GAB1, NBL1, NEO1, ZBTB7B, PEX5L, HCLS1, SWAP70, LIMS2, TSPAN14, SPIC, MAML2, RNF141, NDE1, MOB1A, PLAU, MFN1, PHLDA3, SEPTIN2, TPRN, GTPBP10, ABTB2, IGFBP7, LCP2, SLCO5A1, SELENOF,
DNM2, SLC67A1, NFIA, NPC2, WIPI1, SOWAHC, MGMT, TREM2, PXDC1, ARHGAP42, PRSS23, KCNJ16, PLS1, DAB2, ANXA5, ECSCR, TMEM278, SHROOM3, MCC, KCNE5, ELOVL5, UBE2H, S100A1, CD38, SLC35B2,
ILK, TRAF4, TNRC18, ZCCHC24, CD33, APOBR, RASSF4, CLN6, MYO1F, AQP2, NDNF, ZHX2, LGALS8, SEPTIN9, ARHGEF26, METRN, ACSM4, ZNF703, SLC38A3, SLA, NDRG1, TSPAN2, ITPR2, CDH5, GPC4,
MGST1, ZFP41, BCAM, SLC1A5, CYFIP1, RAP1A, TMCC3, NEBL, ATF7, TENT5A, S100B, FERMT2, PLEKHO1, IKZF5, CYBRD1, PPP1R14C, SLC2A9, PLA2G15, C16orf89, CD300A, RAB21, SFT2D2, RB1, GADD45A, SCPEP1,
CLU, CXCL14, TSGA10IP, RBM7, GNAI2, EDNRB, NAB1, MBP, TMBIM6, MAPKAPK3, RASSF8, HAPSTR1, SNX20, ITGB8, ITM2B, TMEM86A, HPGDS, AMPD3, PLCB2, CSF1R, PGPEP1, PPP1R14A, GGTA1, CREB3L2, CD79A,
TGFBR1, CD84, NTNG2, ELOVL1, NQO2, HACL2, PSAP, BMP2K, PGM1, ENPP4, TYROBP, NFATC1, LAYN, PTGS1, AEN, UFM1, IRF2BP2, JAM3, AFAP1L1, SIKE1, IRX1, KCNJ10, F11R, USP53, PON2,
CDK5RAP2, EMILIN1, CMTM7, PHLDB3, MBD2, PPARA, RAB7A, SLC25A18, COTL1, CCND1, TMEM47, CENPM, FCGR1A, WWTR1, DDHD1, CUX2, PLA2G4A, PDPN, CNKSR3, NFKBIE, DOCK2, COL20A1, CYSLTR1, OSTF1, MLXIPL,
PMP22, OLIG1, SOX13, RNASE10, SLC4A2, LST1, MRTFA, PRKD2, RO60, TAGAP, CASP6, EPHB4, GNG12, KLK9, TG, CCDC88B, CLDN5, SNX22, CTNNAL1, DAP, NXPE2, PPP1R3B, VCAN, FGFR3, GNAI3,
MAPK13, ZFP36L2, SHISAL2A, PLD4, SLC43A3, SOX10, TOR1AIP1, CHD7, DOCK8, ACTC1, TGIF1, NFE2L2, CD19, SYPL1, FMNL2, TMED10, CFH, PLIN2, SPRY1, SYNGR2, PLEK, GPR84, GFAP, ERBB3, IGSF6,
PLEKHG1, MCL1, HPS5, STAT6, CHADL, GUSB, DAAM2, ANPEP, PRKX, IL2RG, RBM38, CPXM2, SULF2, FLT1, FZD9, KRT73, ITGAL, NLRP1, ESRP1, FOLR2, CD5L, WWC1, MYLK2, NACC2, FRMD4B,
RHOA, ID3, UGT8, EPHA2, RASAL3, RBPJ, CLIC4, MUC2, P2RX4, SPON1, TGFBR2, SEPTIN10, SLC40A1, INPPL1, TLR1, FGL2, CXXC5, ANKRD40, PLPP2, VSTM4, ZEB2, SLC31A2, CTNNA1, KLHDC8B, NCF1,
MOG, PGLYRP1, PTAR1, ADGRL4, MLEC, COQ10B, PLTP, ACADVL, FEN1, SUCLG2, VGLL4, BFSP2, SMAD5, CLCC1, ADGRE1, DOK1, ITGB1, ITIH5, AGPAT5, NCF2, NPW, CELA1, PLEKHB1, RAPGEF3, GLIS2,
NFIB, P2RY14, BMPR1A, CHRDL1, CCND3, MTSS2, PLVAP, SEMA6A, MAPRE1, OPALIN, FGD2, PDGFRA, ENG, LHFPL2, PICALM, FTL, CSF3R, XDH, DOCK1, TINF2, TSSK3, MSN, POU3F3, MICALL1, TRAM1,
LYN, WDFY4, HAVCR2, GATAD2A, CD52, SOX4, ADAMTSL3, DUSP3, PLK1, MRC2, S100A4, CCDC188, PLEKHA1, ZFP36L1, C20orf141, LGI4, MOB3B, FAM53B, LACC1, FAM180A, SUCNR1, PDLIM5, SUGCT, IFI27L2, RHOU,
MYL9, CLDN11, SYK, EPAS1, ITPRID2, GRTP1, SHISA8, PRPS2, AGPAT3, BIN2, UGDH, ALDH1L2, CYP4V2, RENBP, SEC14L5, ENDOU, CEBPG, APCDD1, RUNX1, PDLIM1, HLX, RAB7B, SLPI, PEA15, LSP1,
APBB1IP, PIP4K2A, SNX18, ALDH3B1, SMIM1, ROM1, CD24, RELB, PRR18, MYH15, DENND1C, QKI, ASCL1, PALD1, CHST2, NAPRT, MAF, AFAP1L2, SLC35F6, PSPH, GTSE1, CPT1A, RAB34, CA8, TLR3,
DDO, P2RY13, GAL3ST4, CTSE, FAM181B, NAGLU, ITGB2, NNMT, NFKB2, ANKRD44, SEC61A1, ENPP6, RBBP8, MCUR1, ASPG, MAGT1, CAVIN1, SLCO2A1, TSPAN12, GPR18, PSAT1, ATP1B3, LGALS3BP, PRKCQ, MICALL2,
SALL1, SPI1, TSPAN15, SMOX, LRP10, COL5A1, IL21R, SMC2, EDA2R, KCNS1, STOM, GPR146, ACAP1, PRDX5, ERG, LRIG1, BUB1, PRMT2IP, PPP1R3C, RBPMS2, SLC38A2, PTER, LY9, SLC12A4, ITPKB,
ENTREP1, DNAJC3, IL1R1, GNA13, SOX3, SHBG, TTC28, MAPKAPK2, HACD4, DMD, HK2, CCDC122, SDC3, WLS, CCN5, RAB3IL1, PTK7, H1-2, RLBP1, SPSB1, VPREB3, LPO, TMEM98, PLXDC2, GAS6,
ADAMTSL1, KIAA0930, TLN1, SGCB, ADAM9, SLN, GALNT3, PTPN14, STING1, ERCC6L, CXCR6, PTPN21, IRAG2, HOMER3, FYB1, NAV2, MFNG, UCP3, NCKAP1L, MIDN, PTBP1, SLC8B1, NID1, TNFRSF1A, HSDL2,
DHRS1, PTCH1, MICAL1, ITGAV, PAQR6, MRGPRF, KCNK6, ZNF219, DERL1, CYTH4, CRACR2B, PTGR2, COL4A6, PLOD2, ELF1, VIM, OAT, MYLK3, COX6B2, COBLL1, NECTIN4, ALKBH5, DPY19L1, IL6ST, EPB41L2,
TFEB, HYAL1, TNFSF14, TMPRSS3, GALNT6, CDC20, CD180, MARCHF8, IKZF1, HADH, LRRK1, PM20D1, RDX, VTN, C3AR1, PLA2G4F, ADIPOR2, CLN8, TMBIM1, TOR4A, MATN4, HEPACAM, IL12B, CLIC5, EVA1B,
EXTL3, CREB5, HLA-DOB, FSTL1, CLN3, ECI2, HIPK2, VASH1, BMP1, ARHGEF1, CDH19, CLN5, CD63, GM2A, GALNT15, STK38, GJC2, B4GALT1, TRADD, CALD1, PTPN6, PEBP4, SORBS3, CADM4, DDIT3,
PTPRC, LBH, P3H4, CDC42EP1, CSRP1, TNNI2, ASPA, NUGGC, SIPA1L2, GRN, SLC2A1, PLG, PIERCE1, TUBB4A, FOXJ1, ABHD5, RAB5C, ADGRG5, AKAP13, ACADS, TENT5C, SLC29A3, ARAP1, TMEM221, S100A6,
ADAMTS1, SNAPIN, AQP4, CTSS, RELA, NOTCH1, MR1, SCTR, SCNN1A, SACK1G, WIPF1, SEMA7A, EDEM2, C7orf57, EPHX1, PLXNB3, METAP2, KLHL25, SLC22A8, ELF4, IFNGR1, CYP27A1, RHBDF1, SDF2L1, CD151,
ITPRIPL1, ARHGAP30, PCYT1A, NLRP3, QDPR, PON3, FAM240A, RALB, PDE8A, RORA, RSU1, JPT2, PTGR3, RNF144A, PCDH15, ACKR3, IGFBPL1, VWF, IGF2, PLP1, ANKRD65, RAB32, SLC14A1, UST, UCP2,
CDC42BPG, RHOQ, CDC42SE1, DBX2, CRKL, PILRA, VXN, SCAMP2, OLFML3, FIGN, GLMP, CDK2AP1, RAB29, CDKN1A, RESF1, C1QA, ENDOD1, COL15A1, CASP3, ATP13A4, PGGHG, TP53INP1, TFPI, PARP3, SUSD5,
ENPP3, CRTAP, PLCE1, ADGRG1, IL5, PROS1, HDAC7, MFAP3L, HSPG2, OSTM1, SECISBP2L, HACD2, SIRT2, RAB14, KLF3, SLC22A6, GATM, CAV2, LAPTM5, LAT2, CHAF1B, MARCKSL1, NECTIN3, C21orf91, IRAK4,
APOBEC1, DTX4, NDST1, GPR37, ADAMTS7, ISLR, PARVG, TCF12, MYLK, APH1A, PTGIR, APOD, FNBP1, PTPN18, PTPRZ1, CYYR1, NTM, OSMR, CD68
